Organism: Homo sapiens
Source: Enrichr library LINCS L1000 Chem Pert
Set type: genes differentially expressed after treatment with a drug or compound
Resource: https://clue.io/

Up-regulated or higher (86):
ZFPM2, JUP, TARBP1, CAST, TCFL5, RPL31, CXADR, ZC2HC1A, EIF1AY, HEBP1, POLD4, CD200, LOXL1, PSMB8, ZFP36L2, SEMA3C, PLPPR4, SCGB2A1, CLIC5, SPRY2, DOCK9, GOLGA8A, MAN1A1, GSDMB, NOP53,
NT5E, ALOX5, BEX1, UBA7, IRF9, TYRP1, IFI44L, GRB7, LYZ, ACSL5, CD55, IFI44, CLDN3, AZGP1, SLC38A10, OAS1, MAFF, IFI27, ETHE1, TRIM2, EXPH5, PLK2, MVP, IMPDH2, CCN2,
SLC2A10, IFI6, ABLIM1, HLA-F, VAT1, TMPRSS2, HDAC6, BHLHE41, IRF7, CYP4B1, GOLGA8B, CEMIP, TRAPPC6A, NPDC1, RPS4Y1, PROM1, SH3YL1, KIZ, SSPN, CEP57, MSLN, ELANE, H2AC25, GSN, ITGB4,
CDC42BPA, ALDH5A1, CD24, UBE2L6, DDX3Y, ETV1, KDM5D, QARS, RNASET2, SLC12A2, MX1

Down-regulated or lower (59):
ANP32E, AQP3, AURKA, BAG2, BIRC5, CCNA2, CD36, CDC20, CDCA3, CDK1, CDKN3, CENPN, CHEK2, CKS1B, CKS2, COL1A1, COL1A2, COL3A1, CORO1C, CXCL13, DDIT4, EAPP, EIF5, FXYD2, GSTM3,
HOXA10, HPRT1, IDO1, IGFBP4, IMPA2, KPNA2, KYNU, LBR, LMNB2, LUM, MAL, MARS1, MICAL2, MYH11, NIBAN1, NTS, PHGDH, PLK1, POSTN, PRKAR2B, PSAT1, PTP4A1, RAD23B, RIT1, RPA3,
SNRPG, SPAG5, SPTSSA, TBL1X, TNC, TRIP13, UBE2C, UCHL1, YKT6

Gene list: LJP005 HT29 24H-torin-2-1.11
